Set: Garlic Extract Fruarg Lipopolysaccharide-Induced GSE87531 3
Species: Mus musculus
Database: Enrichr library RNAseq Automatic GEO Signatures Mouse
Study: GSE87531
Set type: genes differentially expressed between conditions of a GEO RNA-seq study

Up-regulated or higher (250):
Gde1 Skil Csf3 Plk2 Calcrl Tm9sf4 Pcdh7 Cpd Nfkbia Itpripl2 Nod2 Atf3 Cxcl10 Psme2 Ets2 Gbp2 Gsr Bcl2a1b Sod2 Fam20c Zc3h12c Fas Socs3 Plpp1 Maff
Ccl9 Mtmr14 Slc48a1 Sstr5 Ttc39c Zdhhc12 Ier3 Rnf19b Ptpn14 Ninj1 Rnf145 Gm7609 Tnip1 Gsap Ell2 Cfb Slc15a3 Birc3 Pik3r5 Rapgef2 Tuba1a Dcbld2 Pde4b Cdc42ep2 Mapkapk2
Slco4a1 Tarm1 Ubb Ampd3 Bcl2a1d Dnajc1 Abcc1 Ccl5 Cflar Gbp3 Cyria Il1a Adgre1 Nfkbiz Il6 Herpud1 Gbp7 Srgn Tnfaip3 Btg2 Ptch1 Tnip3 Zdhhc6 Cd274 Reps1
Uchl1 Slc16a3 Il1rn Cd5 Serpinb2 Ccl3 Irak3 Src Frmd6 Nos2 Ifit1 Cdkn2b Ehd1 Acsl1 N4bp1 Icam1 Tma16 Plxna1 Pilra Slc31a2 Mcoln2 Cp Aqp9 Atp13a4 Rffl
Prdx1 Prdx5 Gdf15 Zfp811 Syk Pgm2 Apol9a Itgb7 Stx11 Slc30a1 Crim1 Lcn2 Cxcl2 Slc43a3 Clec4d Traf1 Marcksl1 Nfkb2 Tent5c Rsad2 Isg15 Nrp2 Il4ra Mdm2 Ppp4r2
H2-K1 Gstt4 Adhfe1 Slfn4 Gbp6 Lrrc25 Acsl5 Nlrp3 Gm5641 Hilpda Lix1 Ikbke Tnf Ccl7 Anxa2 Csprs Slc2a1 Tnfrsf26 Il1b Anxa5 Inpp5b Wfdc17 Parp10 Saa3 Slc25a37
Sdc4 Riox2 Mfap3l Gstm2 Slc28a2 Cmpk2 Rhou Denr Ptgs2 Kctd12 Bnip3 Jak2 Slfn2 Lacc1 Ifrd1 Fam171b Ero1a Gstp1 Smim3 Cd14 Edn1 Ldlr Ubb-ps Srxn1 Tnfrsf9
Vegfa Tpi1 St3gal1 Met Hmox1 Osbpl3 Usp18 Tpbg Cd38 Ccl2 Tshz1 Bcl2a1a Dnmt3l Apol9b Lrp13 Tes Zdhhc18 Gpr141 Rnaset2b Csf1 Ntng2 Rnf149 H2-Q4 Ccrl2 Blvrb
Rassf4 Aoah Tnfrsf1b Slc7a11 Tmbim4 Txnrd1 Rab11fip1 Gch1 Cdkn1a Psmd10 Procr Hp Parp14 Coxfa4l3 Pcx Ak4 Slpi Rhoq Dok7 Ccl4 Marco Plaur Ass1 Clec4e Tlr2
Acod1 Malt1 Dusp14 Dusp1 Sqstm1 Mmp12 Pim1 Btg1 Plpp3 Surf4 Slc11a2 Osm Ppfibp2 Nfkb1 Gbp5 C3 Oasl1 Slc11a1 Cd40 Vnn3 Zbp1 Gpr84 Ptgr1 Slc39a4 Tbc1d9

Down-regulated or lower (250):
Mrc1, Ucp2, Fbxw4, Or5v1, Clspn, Rasgrp3, Slc46a3, Cd93, Reps2, Mcm10, C1qa, Cep55, Bub1b, Mcm7, Asb10, Kank2, Ect2, Slc37a2, Hacd4, Tmem154, Cerk, Cdc45, Gpsm2, Psd3, Snx24,
Atp1a1, Pdxk, Exo1, H3c6, Gins1, Eno3, Cyth4, Bambi, Gpd1l, H2bc22, Mcm3, Trem2, Rpa2, Mki67, Klc4, Deptor, Pgap1, Cdca3, Smc2, Rad51ap1, Hdac9, Selenop, Rnase4, Hexb, Tmpo,
Exosc8, Nrros, Hspb7, Serpinb1a, Gm19680, Hip1, Cenpi, Lyl1, Gpr162, Ccnb1, Pld4, Rab3il1, Lat2, Prkch, Cxcr4, Rfc4, Prps2, Tgfbr2, Frmd4b, Hfe, Abca6, Mxd4, H2bc7, Gatm, Ago4,
H2bc18, Mertk, Gpr160, Haus4, Kif11, Mcm2, H2bc14, Abcd2, Cenpf, Rfc2, Uhrf1, Rasa3, Rfc5, Nusap1, Kctd12b, Hells, Ptms, Top2a, Ska2, H2bc11, Selenbp2, Ank, Acat1, Lratd2, Myom3,
Pola1, Ccnb2, Pros1, Dut, Dhfr, Guf1, Etv5, Cebpa, Kif20a, Gyg1, Ncapg, Camk1, Lrrc14b, Cbx5, Mcm6, Sgpp1, Tnfsf13, Evi2a, Rassf2, Dgkg, Cdca7l, H3c2, Sesn1, Msh6, H1f3,
H1f5, Tmem158, Pax3, Zfand4, Cdk1, Eepd1, H2bc3, Gm2a, Slc16a1, Aspm, Rnf144b, Knstrn, Mgst3, Pcnt, Atp6v0d2, BC021767, 2310002L09Rik, Dnajc9, Mcoln3, Hmgn1, Ccnd1, Wwp1, Acaa2, Nfam1, F13a1,
Parp1, Hpse, Gmpr, Prim1, H3c7, Rttn, Iqgap2, Kdm2b, Kcnk6, Plekhm1, Ndc80, Anln, Kdr, Vsir, Card14, Rgs18, Angptl2, H4c12, Spc25, Ctla2b, Chst10, Rab40c, Timp2, Cdc6, Tomm40l,
Gpr183, Atp1a3, Lgmn, Cenpa, Ccna2, C1qc, Cgn, Arhgap19, Asf1b, Plau, Nav2, Rrm1, H2ac20, P2ry1, Aurkb, C1qb, HIST1H2AP, St6gal1, Ccnf, Gnptab, H2bc12, Cd200r2, Zwilch, Stard9, Pole,
H4c18, Lmo2, Racgap1, Ercc6l, Tmem144, Mcm4, Ncaph, Kif20b, Pclaf, Adss1, St8sia4, Ccdc80, Kif23, Tpcn1, Pald1, Vps13c, Pbk, Mcm5, Lmnb1, Arsb, Gm6750, Rin2, Klhl6, Cacna1b, Itga6,
Gm7206, H4c6, Nuf2, Rgs2, Zw10, Rab7b, Tnni2, Cenpe, Prim2, Ehd4, Rrm2, Zranb3, Atad2, H3c1, Impdh2-ps, Stard8, Ppm1e, Anpep, Atf7ip2, Lsp1, Tacc3, Rcbtb2, Stmn1, Efr3b, Mef2c
